Organism: Homo sapiens
Source: Enrichr library LINCS L1000 Chem Pert Consensus Sigs
Set type: genes differentially expressed after treatment with a drug or compound
Resource: https://maayanlab.cloud/sigcom-lincs/#/Download

Up-regulated or higher (247):
DTX4, RRAGD, TSPAN12, SRD5A1, PDIA5, HLA-DQA1, P3H2, SPOCK2, PRODH, MRPS31, SPINK2, RABGAP1L, KRT5, IFI6, PRUNE2, KRT13, AHR, HSD17B2, MLF1, ASB13, PLCB4, CLIP3, DEPP1, PCYOX1, BTG2,
CEP70, IGHMBP2, NQO2, SLC34A2, MPHOSPH9, CRIP2, PRR7, SLC37A4, QPCT, RGCC, MYH10, PVALB, CLEC2B, PLIN2, TXNIP, CDKN2C, PRKCH, IFI30, NOS3, CYB5A, ADM, CXCL14, PNKP, SPP1, MOK,
DPYSL3, TUBB2A, SHROOM2, CRIP1, FBLN5, INA, C1RL, MAP3K4, GTPBP8, NCALD, RARRES1, CXCR4, UPK1A, RHOB, SYNE2, TENM1, PFKP, AKR1B1, FBP1, SPAG6, CAST, HTATIP2, ABCC1, TSPO, LIMS1,
PIGR, KRT7, PLA2G2A, CHIC2, TGFA, SLC27A2, TCEAL9, MX2, IL27RA, PABPC3, FPR1, CTSH, VCAN, OSBPL3, FEZ1, LAP3, SFXN3, HS3ST1, FOS, SLC47A1, COTL1, PTGS2, KCNN4, STAT1, PIP5K1B,
TRPA1, WTAP, EOGT, RAB11FIP1, MSRA, MEF2C, UBA2, ORC1, RBM3, NDRG1, NCK1, HS2ST1, HTRA1, ELK3, ABHD2, S100A8, CP, CXADR, MYCL, FTH1, AIM2, TRIB2, NRN1, SELL, PAIP2B,
ERBB4, DLK1, POLG2, KDELR3, F2R, ATP6V1D, TCIM, JCHAIN, CLDN10, DMBT1, CHST2, BPIFA1, GPX3, MARCKSL1, LYPLA1, NOL4, PARP12, TMED2, NPR3, TXNDC9, ASH2L, PRKCD, DVL3, MICB, MICAL2,
DHFR, ACKR3, CD52, AKR1C3, HIP1, CASP10, GLDC, SCYL3, TIMM22, ABCC10, COX16, SLC1A1, PPM1B, COLEC11, NMU, CADM1, LSP1, LSM1, GIMAP6, CCN5, FRY, MGAM, BHMT, CHI3L2, SPAG16,
RBM34, CD38, ANOS1, FGR, FBXW2, STEAP3, SHB, KCNJ15, EFHD1, UBR7, PRDX4, ALDH8A1, PIPOX, CASP2, EZR, SLC14A1, MAP7, NOX4, MPDZ, FAM124B, EAF2, AK4, PRKD3, SNAPC1, TPD52L2,
IFI44, ITM2B, LXN, PRKAR2B, BPHL, ABLIM1, CXCL8, SERPINB9, CDC42SE1, CD9, BMP6, MAN1C1, ITM2A, GSTT1, ELOVL5, MAPKAPK2, TRIM22, ANGPT1, ADD2, FCN1, PTGER4, GALNT14, RBM8A, NFIB, S100A11,
ERMP1, PROM1, IGFBP1, GBP2, VNN1, CTSS, IFI44L, GATA3, CCR1, F12, ZIC1, CILP, TREM1, C9, LDHB, S100A2, ICA1, ST3GAL5, CTSE, KYNU, QSOX1, DNAJB4

Down-regulated or lower (246):
SMARCA1 EGR3 RPL10 WBP1L CYB5R2 NME4 ETNK1 CALCOCO2 TRPM4 RCAN1 STC2 CCR7 IL13RA1 HINT1 ARHGAP12 DUSP3 UGT2B17 WDR6 MXRA5 TGFB1I1 NME3 YME1L1 ITGA4 IDS RND3
TPSAB1 ATG3 EIF1AY F13A1 GEM JAG1 TSPAN8 CLDND1 CAMSAP2 BMPR1A TFF1 SRGN ALDH3A1 EGF CA12 INPP5A IDE OPN3 SMTN CFD UGT2B15 TLE1 PDGFC MXI1 ELL2
DPM3 RPS4Y1 ST6GALNAC5 GFRA1 GABRA2 FGF13 USP12 KDM5D ARHGEF12 TSPAN5 ANG GPM6B PEX11A ARID1A WAC SCUBE2 APOLD1 CDK6 TPD52L1 CD99 GPNMB TPM2 TBL1X OBSL1 TENT5A
ISL1 CAB39 PAGE4 SELENBP1 DES ANXA3 UBA6 CALR HSPA9 GATM FOXF1 TNFAIP8 KCNJ2 SETBP1 KHNYN SMURF1 SPARCL1 PIK3CA CALML5 KCNJ8 KIF5B MTMR4 GC FIS1 PDP1
CEBPB MYLK IGFBP2 GAS1 PIK3C2B KRT15 NES RAB11FIP2 GABRE AUTS2 CHAC1 PLCXD1 GREM1 CRABP2 RAMP1 NPRL2 RXYLT1 CTSG BCL2 FCGBP SLC30A1 SOX11 RUBCNL PENK SRSF1
PNISR INSR WDR45 LMOD1 KCNE4 PMAIP1 AKAP17A IMPA2 LEF1 ISLR EMP2 ZNF580 PLVAP MATN2 CETN2 POSTN WT1 TACSTD2 HLA-DRB1 CREBBP AZGP1 COX17 RRAGC FAM120A MEIS2
FMOD PTEN ANKRD11 MED13 PRSS3 TNS3 NDUFB4 IGFBP6 NRP1 LSM5 STC1 CA2 ALDH1A1 TPSB2 DNAJB6 HSD17B6 HOXC6 SPINK5 PLEKHA1 DKK1 TTC39A ZNF395 GULP1 CBX5 COL15A1
RGS4 KLK11 RNH1 DSG1 TNC DPYSL2 METRN LGALSL GABPB1 HUWE1 FASN C2CD5 PPP3CA CLCN7 HAPLN1 FAM162A MT1M TMX4 PACSIN3 PCP4 GALNT3 NTRK2 MACF1 RGS1 DDX3Y
DIO2 FERMT2 ASS1 TMEM87A ASAP2 EBP TIAM1 SOX9 MKI67 SPON2 DIO1 ESR1 SCRG1 PTGER3 PRSS8 SCML1 CDC20 DNM1 CX3CL1 DSC1 IL6ST APOBEC3B PRKCA PYCARD ME1
VPS28 KLHL21 BLVRB ASNS ANXA9 VAPB S100P PARD3 STAB1 CAND1 HOXC10 EPS8L1 CIAO3 MSRB2 RASA1 FCGRT JAK1 ABCG2 EPB41L4B PDCD4 STAT6

Gene list: Sodium-Phenylacetate
